Organism: Rattus norvegicus
Source: Enrichr library DrugMatrix
Set type: genes differentially expressed in rat or human cells and tissues after a compound
Resource: https://ntp.niehs.nih.gov/drugmatrix/

Up-regulated or higher (316):
Zdhhc16, Bzw1, Atp6ap2, Apoa5, Sgta, Rpl39, Serpina3m, Smim7, Phb2, Zfp688, Gstp1, Trim5, Ppp1r3c, Hmgb1, Irf7, Tcp1, Prelid1, Tpp1, Dynlt3, Fetub, Npc2, Cox5a, Sert1, Arpin, Orm1,
Zfp219, Hspa8, Mtpn, Glod5, Mgat3, Zfp330, Ap2m1, Rps8, Pck1, Usp14, Lcn2, Jagn1, Tmem41a, Rnf2, Skap2, Plk2, Cisd1, Cdkn1a, Mpst, Hspb8, Araf, Ei24, Eif2s1, Gadd45a, Plrg1,
Minpp1, Bloc1s2, Zfp638, Rnf10, Gtf2h5, Ppp2cb, Gpnmb, Use1, G3bp2, Psmc1, Sult1a1, Phlda3, Mrpl10, Gnai3, Ubl3, Chordc1, Tmed2, Fgb, Ttc19, Pabir1, Rraga, Popdc2, Gclc, Eif4a1, P4hb,
Cyb5a, Usp3, Jtb, Nrbp1, Ip6k1, Pah, Slc48a1, Ephx1, Ywhag, Egln3, Serp1, Ldha, Prr13, Pon2, Uap1l1, Mtarc2, Cnppd1, Itpa, Smim14, Psmc2, Anxa5, Rpl10, Cisd3, Rnps1, Ppp2ca,
Slc39a4, Rtcb, Tgoln2, Usp33, Dot1l, Rps7-ps20, Adprs, Pias3, Psmg1, Slc19a2, Rpl6, Ciao2b, Inhbe, Nop10, Odc1, Selenow, Nob1, Ufsp2, Pnp, Lypla1, Psmd4, Aasdhppt, Rnf185, Lsm5, Nfe2l2,
Tmed10, Lig4, Washc2c, Bag3, Tent2, Hnrnpf, Itm2c, Ctsl, H1f0, Naxd, Rpl35a, Atp5po, Kmt2b, Ndufb10, Pts, Anp32e, Sertad1, Babam2, Pdrg1, Glmp, Cxcl10, Akr1c14, Utp3, Hectd1, Nsun2,
Plin3, Rps15, Slc4a11, Tmed7, Bsg, Rab24, Itgb1, Pcbp1, Pkdcc, Cacul1, Slc2a9, Gstm1, Psmd5, Hmga2, Adh1c, Cyp1a1, Rnaset2, Pdia4, Rsl1d1, Psmd2, Cnot10, Mgat4b, Rab11fip5, Tsku, Ppp2r1b,
Vegfa, Stradb, Mrfap1, Ccng1, Atf3, Isg20l1, Fat1, Ets2, Pgls, Cryab, Tmed9, Rpl32, Npm1, Armc10, Kdelr2, Nqo1, C1h11orf58, Gars1, Osgin1, Perp, Med25, Atp6v0e2, C1qbp, Mrps18b, Rpsa,
Cmtr1, Rack1, Gjb1, Msl3, Wsb2, Rexo4, Cib2, Smpd1, Prodh2, Mpp1, Bcap31, Rps5, Golga7, Lamtor1, Exosc4, C17h7orf25, Jkamp, Ppp1cb, Ybx1, Psmb3, Papolb, Litaf, Dnajc3, Chmp5, Eef1g,
Bri3, Shmt2, Cldnd1, Tubb4b, Sdcbp, Lypla2, Ddx24, Srsf5, Apoe, Fbxo7, Xpo1, Enc1, Copa, Sar1b, Clp1, Sephs2, Ybx3, Cxcl1, Cxcl11, Uqcrh, Rhoa, Rps20, Mrpl52, Apoa1, Clu,
Rpl29, C17h6orf62-ps1, P4ha2, Zc3h15-ps3, Apoa2, Comt, Gabarap, Acp2, Dazap1, Srd5a1, Tmem134, Havcr1, Ahcy, Tomm22, Kdelr1, Gfer, Atp6v0b, Anp32a, Srxn1, Mst1, Vmp1, Pacc1, RGD1561181, Rbm10, Ran,
Chst10, Akap17a, Slc3a2, Fam162a, Slc22a18, Atp5f1a, Bach1, Rbbp7, Alb, Btg2, Adsl, Ugt2b15, Fem1b, Tnfrsf12a, Dus1l, Snx3, Ibsp, Irf1, Slc25a3, Tmem14c, Anapc11, Eef1b2, Pdcd6ip, Dgat2, Glrx3,
Atp6v1a, Rab11a, Psmc4, Atp5mc2, Eif4e2, Nherf1, Cdipt, Sdhd, Esd, Cldn3, Acy1, Cycs, Mif, Serpina3n, Smad5, Timm13

Down-regulated or lower (284):
A2m, Abhd2, Acaa2, Acadl, Acot9, Acta2, Adm, Adora3, Auh, Agrn, Aifm1, Aldh3a2, Ang, Apcs, Apoc1, Arf4, Arhgap8, Atp2b1, Atp5mc1, Atp5mc3, Atp6v1c1, Azgp1, Bckdhb, Bud31, C13h1orf115,
C18h18orf32, C2, C4bpa, C9, Ca3, Calm2, Canx, Carhsp1, Cav1, Cavin3, Ccl2, Ccl6, Ccn2, Cd1d1, Cd302, Cd74, Cdc42, Cdc50a, Cdh1, Cdh17, Cdv3l1, Ces1c, Cfi, Cfl1, Chchd3,
Churc1, Cnn3, Cnot8, Copb2, Cops9, Cp, Cpb2, Cr1l, Creld2, Cstb, Cyp26b1, Cyp2c11, Cyp2c22, Cyp2c6, Cyp2e1, Cyp3a18, Cyp51, Ddx39a, Decr1, Dio3, Dnajc15, Dnpep, Dpp4, Dram2, Dsp,
Dync1i2, Dync1li2, Ebpl, Eif4ebp1, Eif5, Enpp3, Epcam, Etf1, Ethe1, Exosc7, Fabp1, Fabp7, Fads1, Fbl, Fbxo9, Fkbp11, Flna, Fndc3b, Fth1, Fundc1, G0s2, Gadd45gip1, Gbe1, Gc, Gnb1,
Gsta2, Gsta3, Gstt3, Gypc, Hadh, Hbs1l, Hcfc1r1, Hmgn1, Hmox1, Hp, Hprt1, Hrg, Hspa5, Ifrd1, Iftap, Ilk, Immt, Isca2, Itih3, Kank1, Kansl2, Kat2b, Klc1, Kmt5a, Kpna3,
Lamp1, Lcat, Lhpp, LOC120101643, LOC685548, Lrrfip2, Manba, Maob, Mapk6, Mgmt, Mpc1, Mpnd, Mrpl16, Mrpl17, Mrps5, Mrps7, Msmo1, Msrb1, Mtch2, Mtmr11, Myadm, Myh9, Nap1l4, Ndufa5, Ndufb11,
Ndufb5, Ndufb8, Nedd8, Ninj1, Nipsnap3a, Nme2, Nnt, Nrep, Nubp1, Nudt21, Nupr1, Oas1k, Palm2akap2, Pdia3, Pdlim1, Pdlim5, Pecr, Pemt, Pgap6, Pgk1, Pkp2, Plg, Plpp2, Pmvk, Ppa1,
Ppp3ca, Prdx4, Proc, Psat1, Psma2, Psma6, Psmb10, Psmb7, Psmd3, Psmd6, Psme2, Psme3, Psme4, Psph, Ptgr1, Pttg1ip, Purb, Rab5if, Raly, Rarres2, Rbm3, Rbp1, Reln, RGD1563521, RGD1564906,
RGD1565157, Rheb, Rhoc, Rnase4, Rnasek, Rnf128, Rnf130, Rnls, Rpl10a, Rpl12, Rpp14, Rps10, Rps11, Rps17, Rps19, Rrp7a, RT1-Da, S100a10, S100a16, Sc5d, Scp2, Sdf2l1, Sdhb, Selenbp1, Selenof,
Serbp1, Sft2d1, Sh3bgr, Slc16a3, Slc22a1, Slc40a1, Slc4a4, Sms, Snrpel1, Snw1, Sod2, Sorbs2, Sptbn1, Sqor, Ssx2ip, Stat3, Stbd1, Stt3b, Sub1, Sult1e1, Swi5, Tacr1, Tagln, Tagln2, Tardbp,
Tatdn2, Tbca, Tes, Tgm2, Timm8a1, Tm4sf4, Tmem176a, Tmem205, Tpd52l2, Tpm4, Tpt1, Trap1, Trappc1, Tsen34, Txn1, Tyrobp, Ube2l6, Ube2r2, Ubxn6, UGT1A6, Upb1, Uqcrc2, Uxt, Vdac3, Vkorc1,
Vps29, Vps9d1, Vtn, Washc3, Wdr1, Xpo7, Yipf5, Zfp36l1, Znrf1

Gene list: N-Nitrosodiethylamine-7000 uM in DMSO-Rat-Primary rat hepatocytes-0.67d
